# CPC006 VCAP 24H-perhexiline maleate-10.0

Organism: Homo sapiens
Source: Enrichr library LINCS L1000 Chem Pert
Set type: genes differentially expressed after treatment with a drug or compound
Resource: https://clue.io/

Up-regulated or higher (31):
ABCC3, ADH5, AGL, ALDH3B1, ARHGAP28, AURKA, BATF, BAZ2A, CA12, CBFA2T2, CDC14A, CDKN2D, CLCN7, CYP2R1, DSG2, EIF3G, GUF1, GYG2, IDH1, IER3IP1, INTS3, ITGB5, ITGB6, KIAA0509, NAXD,
NHLRC2, NOTCH1, NR2E3, NR4A3, PVR, ULK2

Down-regulated or lower (8):
- OLFML2B (olfactomedin like 2B)
- CCND2 (cyclin D2)
- AP3S2 (adaptor related protein complex 3 subunit sigma 2)
- BOP1 (BOP1 ribosomal biogenesis factor)
- APOA1 (apolipoprotein A1)
- BHMT2 (betaine--homocysteine S-methyltransferase 2)
- OXCT1 (3-oxoacid CoA-transferase 1)
- LSM14A (LSM14A mRNA processing body assembly factor)
